STAT6
Homo sapiens, ChEA3 benchmark signatures

Content: genes that change after knockdown of a transcription factor in a lymphoblastoid line

Genes (600):
A4GALT, ABCC9, ABCF1, ACOT4, ACP4, ACTA2, ACYP1, ADI1, ADM, ADNP2, ADO, ADRM1, AEN, AGA, AGK, AIMP2, AKAP13, AKAP19, AKIP1, ALDH9A1, ANAPC13, ANG, ANKRD13C-DT, ANKRD52, ANKRD6,
ANKZF1, AP1B1, APBA3, APPBP2, APPL1, APTX, ARL6IP1, ARL8B, ARMC7, ARMC8, ARSK, ATG2A, ATP6AP1, ATP6V0A1, ATP6V1E1, ATP6V1H, ATXN1L, AVPI1, BABAM1, BANF1, BASP1, BATF3, BAX, BBS7, BCAR3,
BCAS2, BCHE, BCL2L2, BCL3, BICRA, BMPR2, BPNT1, BRI3, C14orf93, C15orf61, C1orf74, C1RL-AS1, C3orf38, CALM3, CAMK1, CAMSAP2, CAPN1, CARD11, CARD8, CARD9, CARM1, CASP7, CBR4, CBS, CCDC136,
CCDC138, CCDC34, CCDC90B, CCL22, CCN2, CCNA2, CCNB1, CCND1, CCND2, CCNF, CCNL1, CCR7, CD151, CD1C, CD40, CD47, CD74, CD83, CD86, CDC25B, CDC25C, CDCP1, CDKN3, CENPA, CENPI,
CENPW, CEP135, CEP55, CFLAR, CHCHD6, CHLSN, CHSY1, CIDEB, CIITA, CKB, CLCN3, CLCN6, CLEC16A, CLIC6, CLUH, CMBL, CNOT6L, CNOT8, CNPPD1, COPS7A, COPS8, CPA4, CPOX, CPS1, CREBBP,
CRTAP, CRTC3, CSNK1G2, CTDNEP1, CTNNA2, CTSS, CUTC, CWF19L2, CXCR5, CYB5D1, CYTH1, DCAF15, DCP1A, DCXR, DDIT4, DDR2, DDX19A, DDX5, DENND4A, DEPDC1B, DGCR6, DHRS1, DHX37, DNAJC1, DNAJC14,
DNASE1L1, DOLK, DONSON, DPYS, DRAM1, DRC4, DRC9, DTX2, DUSP22, DUSP6, DUT, DYM, E4F1, EEF2K, EFHC1, EFHD2, EFNA1, EFNA4, EHD1, EHMT2, EIF1, EIF4ENIF1, ELP4, EOLA1, EPN1,
ERAL1, ERCC4, ERICH5, FADS1, FAIM, FAM111A, FAM120B, FAM161A, FAM167A, FAM218A, FBXL20, FGGY, FHL2, FIGNL1, FKBP3, FLVCR2, FMNL3, FSCN1, FUT4, GAB2, GAK, GALC, GAMT, GATAD2A, GCHFR,
GCNT3, GHDC, GLS2, GOLGA4, GPATCH4, GPR137B, GPT2, GTF2E2, H1-10, H2AX, HADHB, HARS2, HCFC1, HDHD2, HEATR5B, HEBP2, HES6, HGS, HIBCH, HIVEP1, HMGCS1, HMOX1, HOMER2, HOXB2, HOXB5,
HPCAL1, HPSE, HSF1, ICE2, IFNA2, IFNA21, IKBKE, IL21R, IL4R, IMPA2, INF2, INTS8, IP6K1, IPO5, IQCK, IQSEC1, IRF1, IRF8, ITGA9, ITM2A, KAT2B, KBTBD8, KCNE5, KCTD5, KDM3A,
KIAA1328, KLHL36, KRT18, L3MBTL4, LANCL1, LANCL2, LCLAT1, LEPROTL1, LHX2, LINC00200, LMO4, LRBA, LRIG2, LRP8, LRRC31, LRSAM1, LRWD1, LSM6, LTA, LTB, LY96, LYPD6B, LYSMD2, LZIC, MAP2K6,
MAP3K11, MAP3K15, MAP7D1, MAP7D3, MAPDA, MAZ, MBIP, MED16, MED17, MED30, MELK, MESP1, METTL1, METTL13, MFSD6, MINDY1, MIR22HG, MIR599, MIS18BP1, MKNK2, MLF2, MLST8, MLYCD, MMP23B, MOB3C,
MORC2-AS1, MPEG1, MRPS6, MT1E, MT1F, MTMR14, MTMR4, MUL1, MYB, MYF6, MYLIP, MYOM2, NAA80, NAF1, NAPB, NAXE, NCK1, NDRG3, NDRG4, NEK6, NELFE, NEMP1, NFIB, NFKBIE, NFKBIZ,
NFX1, NFYB, NHLRC2, NLRP3, NME4, NOLC1, NOTCH1, NPC1, NPC2, NR1H3, NR4A3, NRGN, NRK, NRP1, NSFL1C, NSMCE3, NSMCE4A, NTAN1, NTPCR, NUDT6, NUDT7, NUP42, NUP98, NUSAP1, ORAI3,
OST4, OXR1, PABIR2, PAGR1, PAK6, PANK1, PAOX, PAPOLA, PATE3, PATL1, PCBP2, PDE4D, PDLIM7, PES1, PEX11B, PEX14, PEX6, PHF13, PI15, PIP4K2C, PIP5K1A, PITX1, PLA2G4C, PLAGL2, PLEKHA2,
PLOD2, PLP1, PLP2, PLXDC2, PLXNB2, PMM1, PNPO, POGLUT3, POLL, POLR2E, POLR3A, POLR3GL, POMGNT1, POP1, POU5F1B, PPDPF, PPFIBP2, PPM1A, PPP1CB, PPP1R15A, PPP1R18, PPP1R35, PRAG1, PRF1, PRICKLE3,
PRIM1, PRKCD, PRPF6, PTGER2, PTGER4, PTGR1, PTPN1, PTTG3P, PURB, PYCR3, QRICH1, RAB15, RAB9A, RAD51D, RAPGEF1, RASA3, RASSF4, RBM22, RBM39, RBM4B, REC8, REPIN1, RFC5, RFNG, RHPN2,
RLF, RMDN3, RNASEH2C, RNF144A, RNF145, RNF214, RNF38, RNF4, RNF5P1, RNGTT, RO60, RPEL1, RRAGB, RRP15, RTL8A, SAC3D1, SALL2, SCO1, SCOC, SEC62, SECISBP2, SERPINB8, SESN3, SF1, SF3A1,
SHISA5, SIGMAR1, SIRPA, SIRT4, SLC17A9, SLC1A1, SLC25A1, SLC2A1, SLC2A6, SLC36A4, SLC37A1, SLC39A10, SLC3A2, SLC44A2, SLC45A3, SLC4A7, SLC5A10, SLFN11, SMIM3, SMOX, SNAPC4, SNHG29, SNORA12, SNORA28, SNORD15B,
SNRNP200, SOWAHA, SPAST, SPATA18, SPPL2A, SPRY1, SQSTM1, SRPK1, SRRT, SRSF2, SRSF6, SRSF7, SSH2, SSTR2, STAMBPL1, STAT3, STAT6, STEAP3, STX11, SV2A, SYNE2, SYNM, SYNPO2L, TAF6L, TALDO1,
TASL, TAX1BP1, TBX15, TC2N, TCHP, TECR, TENT5A, TENT5C, TFIP11, TGDS, TGM5, THUMPD1, TIAL1, TIGD5, TIMM10, TIMM10B, TK1, TLE4, TMA7, TMEM101, TMEM115, TMEM183A, TMEM187, TMEM44, TMT1A,
TNF, TNFRSF11B, TNFRSF18, TNFRSF1B, TNIP1, TNIP3, TOM1, TOP2A, TOR2A, TP53BP2, TPCN2, TPRG1L, TRAF3IP2, TRAPPC9, TRIM33, TRIM8, TRIP10, TRMO, TRPV2, TSEN34, TSHZ1, TSPAN5, TSSC4, TTC9, TXNDC9,
TYK2, TYMS, TYMSOS, UBE2L6, UBL4A, UBP1, URM1, UTP4, UVRAG, VCAM1, VGLL4, VHL, VOPP1, VPS37A, VPS37D, VSIR, WDR19, WDR83, WHAMM, XPO6, YARS1, ZBTB32, ZBTB46, ZFAND5, ZFHX3,
ZMAT3, ZMIZ2, ZNF106, ZNF14, ZNF142, ZNF165, ZNF2, ZNF235, ZNF263, ZNF333, ZNF350, ZNF407-AS1, ZNF416, ZNF438, ZNF570, ZNF580, ZNF609, ZNF613, ZNF644, ZNF672, ZNF707, ZSCAN2, ZSCAN9, ZSWIM4, ZZEF1
